Organism: Homo sapiens
Source: Harmonizome dataset Tahoe Therapeutics Tahoe 100M Perturbation Atlas
Set type: drug perturbation
Association: gene-drug perturbation associations by differential expression of gene following drug perturbation
Measurement: gene expression by RNA-seq

Increased expression (100):
- LMO7 (LIM domain 7)
- ACTG1 (actin gamma 1)
- DSCAM (DS cell adhesion molecule)
- PABPC1 (poly(A) binding protein cytoplasmic 1)
- HSP90B1 (heat shock protein 90 beta family member 1)
- HSP90AB1 (heat shock protein 90 alpha family class B member 1)
- LDHA (lactate dehydrogenase A)
- PPP1R15A (protein phosphatase 1 regulatory subunit 15A)
- EXT1 (exostosin glycosyltransferase 1)
- NDRG1 (N-myc downstream regulated 1)
- KRT8 (keratin 8)
- MBNL2 (muscleblind like splicing regulator 2)
- TXNRD1 (thioredoxin reductase 1)
- ATXN1 (ataxin 1)
- KRT20 (keratin 20)
- SPTBN1 (spectrin beta, non-erythrocytic 1)
- EPS8 (EGFR pathway substrate 8, signaling adaptor)
- TJP1 (tight junction protein 1)
- GFPT1 (glutamine--fructose-6-phosphate transaminase 1)
- TNFRSF21 (TNF receptor superfamily member 21)
- GOLGA4 (golgin A4)
- AKAP9 (A-kinase anchoring protein 9)
- EEF1A1 (eukaryotic translation elongation factor 1 alpha 1)
- HNRNPA1 (heterogeneous nuclear ribonucleoprotein A1)
- FAM91A1 (family with sequence similarity 91 member A1)
- GCLC (glutamate-cysteine ligase catalytic subunit)
- ENO1 (enolase 1)
- NPM1 (nucleophosmin 1)
- ADARB1 (adenosine deaminase RNA specific B1)
- DSPP (dentin sialophosphoprotein)
- LOC112694756 (uncharaterized LOC112694756)
- KDM2A (lysine demethylase 2A)
- TMEM65 (transmembrane protein 65)
- GOLGB1 (golgin B1)
- VEGFA (vascular endothelial growth factor A)
- SPAG9 (sperm associated antigen 9)
- HYOU1 (hypoxia up-regulated 1)
- MYO6 (myosin VI)
- KLF5 (KLF transcription factor 5)
- POTEF (POTE ankyrin domain family member F)
- KMT2C (lysine methyltransferase 2C)
- VMP1 (vacuole membrane protein 1)
- SET (SET nuclear proto-oncogene)
- OGA (O-GlcNAcase)
- HDLBP (high density lipoprotein binding protein)
- CSDE1 (cold shock domain containing E1)
- CANX (calnexin)
- HKDC1 (hexokinase domain containing 1)
- ZNF292 (zinc finger protein 292)
- PICALM (phosphatidylinositol binding clathrin assembly protein)
- HERPUD1 (homocysteine inducible ER protein with ubiquitin like domain 1)
- EIF4A2 (eukaryotic translation initiation factor 4A2)
- SQSTM1 (sequestosome 1)
- JMJD1C (jumonji domain containing 1C)
- TPM3 (tropomyosin 3)
- CALU (calumenin)
- EIF4B (eukaryotic translation initiation factor 4B)
- FNIP1 (folliculin interacting protein 1)
- GPRC5A (G protein-coupled receptor class C group 5 member A)
- EEF2 (eukaryotic translation elongation factor 2)
- PCBP2 (poly(rC) binding protein 2)
- ZC3HAV1 (zinc finger CCCH-type containing, antiviral 1)
- ANXA1 (annexin A1)
- P4HA1 (prolyl 4-hydroxylase subunit alpha 1)
- EIF1 (eukaryotic translation initiation factor 1)
- HMGCS1 (3-hydroxy-3-methylglutaryl-CoA synthase 1)
- HSPD1 (heat shock protein family D (Hsp60) member 1)
- KDM6A (lysine demethylase 6A)
- ELF3 (E74 like ETS transcription factor 3)
- GCNT3 (glucosaminyl (N-acetyl) transferase 3, mucin type)
- SLC2A1 (solute carrier family 2 member 1)
- NCEH1 (neutral cholesterol ester hydrolase 1)
- AFDN (afadin, adherens junction formation factor)
- EIF3A (eukaryotic translation initiation factor 3 subunit A)
- USP9X (ubiquitin specific peptidase 9 X-linked)
- SMAD3 (SMAD family member 3)
- SLC7A11 (solute carrier family 7 member 11)
- SDC4 (syndecan 4)
- INSIG1 (insulin induced gene 1)
- SPINT2 (serine peptidase inhibitor, Kunitz type 2)
- EXPH5 (exophilin 5)
- IPO7 (importin 7)
- AFF1 (ALF transcription elongation factor 1)
- ITPRID2 (ITPR interacting domain containing 2)
- PDLIM5 (PDZ and LIM domain 5)
- HSPA9 (heat shock protein family A (Hsp70) member 9)
- ARHGEF12 (Rho guanine nucleotide exchange factor 12)
- CCNL1 (cyclin L1)
- ANKRD17 (ankyrin repeat domain 17)
- GSK3B (glycogen synthase kinase 3 beta)
- PTEN (phosphatase and tensin homolog)
- COPB1 (coat protein complex I subunit beta 1)
- PDIA4 (protein disulfide isomerase family A member 4)
- APLP2 (amyloid beta precursor like protein 2)
- AREG (amphiregulin)
- GOLGA2 (golgin A2)
- LCOR (ligand dependent nuclear receptor corepressor)
- P4HB (prolyl 4-hydroxylase subunit beta)
- CTNNA1 (catenin alpha 1)
- RTN3 (reticulon 3)

Decreased expression (100):
TPT1 TMSB10 SLC12A2 RPLP1 RPS24 RPL35A PTMA S100A10 GMDS GAPDH RPL34 NAALADL2 HMGB1 RPS19 RPS8 RPS25 H1-0 RPL23 TMEM123 RPLP2 FTL SLC45A4 ST3GAL1 PDE4D RPS23
RRBP1 RPL12 RPL37A RPS21 FTH1 DLG1 YWHAB DIAPH2 RPS14 ZMYND8 CAPZB MMP7 PPDPF RPL28 KLF3 TCF12 RPS5 RPL35 EGR1 NPR2 GNAS CNRIP1 MAML3 ITGA1 RPS29
RPL26 CCSER1 CTTNBP2NL TRAPPC9 LAMA4 S100A6 ABCC3 RPL31 ABLIM1 RPS6 RPL38 HMGA1 HSPA5 PAPSS2 LMNA MYL12A LYZ RPL32 SKAP1 RPL36A RPL19 NIBAN2 HNRNPD MAML2 ADNP
VIM JUP IMMP2L NFIA INPP4B ID1 IER3 GSE1 TNS3 MECOM SIPA1L3 ACTN4 FOSL1 RPL6 ATP5F1E MLLT6 PLEKHA5 LRP8 LITAF CALM2 TNS4 MKI67 SEMA4B MTHFD1L MUC5AC

Gene list: Fedratinib (hydrochloride hydrate)_HT-29
Fedratinib (hydrochloride hydrate) perturbation in HT-29 cell line (Tahoe Therapeutics)
